Gene set: CRCGN017_MCF10A.WT.HP_24H:C19
Species: Homo sapiens
Database: Harmonizome dataset Carcinogenome Chemical Perturbation Carcinogenicity Signatures
Description: mitoxantrone 10.0 um perturbation at 24 h in MCF10A.WT.HP (Carcinogenome)
Set type: small molecule perturbation
Association: gene-small molecule perturbation associations by differential expression of gene following small molecule perturbation
Measurement: gene expression by L1000 assay

Increased expression (1000):
COL11A1, FCHO1, SCRN1, TIMP2, PTGIR, KCND2, ETS1, KIT, OR7C2, TGFB3, NHLH1, COMP, KCNA1, DFFA, WRNIP1, PAF1, AIPL1, ID2, ZIM2, PCDHGB5, KRT83, TAS2R1, GADD45B, GNB3, ANO2,
INHBC, GPR176, RDH16, GHR, PROP1, GRAP2, SEMA7A, MMP2, OR3A3, CIAO3, KIF26B, GPR21, CERK, WASHC5, PTPN1, IL1RAPL2, APOL5, ODAD2, ADAMTS6, NXPH3, PACS1, OR10J1, SPIN2A, TRIM13, FGFR4,
PPIL6, SNAI1, DCX, OR1D2, PPP2R5E, SLC7A2, ZNF667, CXCL2, GPER1, GPR12, EMX1, ADAM21, PRAMEF12, CCDC71, TCP10L, ZNF550, GSTM2, NFKBIE, MSI1, KRTAP5-3, RGSL1, IQSEC2, NHERF4, EPHB1, PHF13,
CYP2C19, TAS2R16, CSRNP3, HAO1, ASXL3, ZNF93, TMEM143, WNT2, CADM1, SLC22A13, MOCS1, ZNF154, GLI2, PMAIP1, BRME1, MC5R, NTNG2, CA5B, GRIN2A, PRH1-TAS2R14, DNAH2, TAS2R13, CRYBA4, NMBR, JCAD,
PSKH1, ZW10, LRRK1, DAO, FGF23, ADAM30, SLITRK2, TUBA8, CAB39L, ZFPM2, TAAR2, LRRC15, OR2H1, KIAA1614, ITFG1, PCDHGA1, MYL9, HOXC5, ASPN, NXPH4, GHSR, TRHR, FOLR3, TAS2R3, KCNJ5,
CDH12, IGFBP5, OR1E2, EFHD1, ABCA1, CHRNA10, OR12D3, IFNW1, ZNF221, IL1R1, PPM1E, IKZF2, BNC2, CCL3L3, ARHGAP33, RRH, CRB1, EFCC1, OR10H3, PCDHB8, EMILIN2, NYX, CXCR4, PDE1B, DGKB,
ACTL8, KATNIP, MAGEL2, TMPRSS5, PRKCE, RFX3, RAPGEF1, SYNPO2, ARPIN-AP3S2, ZNG1A, BTNL2, TAS2R4, CLDN14, ADRA2B, HTR1E, GNL1, ZNF85, UPK2, SEMA5A, PPP1R13B, ZNF701, SLC2A10, SLC29A3, GPR63, EPB41L5,
REM1, GNAT2, OR2W1, DCAF4, ST7L, NOTCH4, AJAP1, CLDN6, GPRC5D, SIRT4, PKDREJ, VN1R1, PHKG2, CBL, OR1G1, TAS2R7, RPAP2, ZNF235, RFX4, INSL5, IMPG2, GRM6, GFM1, PODNL1, GOLGA6B,
ONECUT1, NRL, BMP8A, ZNF589, IGFBP3, SLC66A3, STON1, NOPCHAP1, PCDHGC3, MGAM2, NPY4R2, CHRM5, ANGPTL2, COLEC10, OR3A1, RPS6KA6, ENTREP2, LUZP4, STXBP2, IL1B, ARMCX5-GPRASP2, SLC2A11, APOBR, PRSS23, DRP2,
PLPPR1, MMP27, TREML2, ATP6V1B1, PCDHGA10, KLK15, OPRD1, UGDH, G6PC2, ARHGEF38, GNAT1, PCDHA9, PAX8, ADAMTS2, DNAI4, OR12D2, AGPAT4, GDPD3, CNMD, RBPJL, XRCC2, SERPINA5, SPMAP2, PTK2B, SNTG1,
ETV3, ZNF318, TDRKH, PMFBP1, ADCYAP1, MASP1, HRH2, MPPED1, RPGRIP1L, PCDHA10, A4GNT, SLC1A7, KRT32, FSHR, DIPK2B, ITIH1, ZNF682, TULP2, TNF, SLC28A3, MYO16, MC4R, OR1A1, GRM2, DNAH17,
ZNF415, TCIRG1, ASCL3, CTRL, PHAF1, DYRK3, GLT8D2, IKZF3, VENTX, GRPR, COL6A1, ZKSCAN3, SLC16A8, NIPSNAP3B, CALCR, ASGR2, RCBTB2, NEUROD1, GPR85, SOX3, GAL3ST4, GRIN2B, THRB, NTF3, ZNF696,
SHC3, LOC122526780, CCDC30, CYSLTR2, CNGB1, CAPN9, PCDHGA11, RHEX, PRKACG, P2RY4, GTF2IRD2B, CYP17A1, CAMKV, FGF18, TRIM10, THNSL1, MMP9, RIPPLY3, GPR50, SSTR1, IL17RA, AICDA, HAND2, FBXL7, OR11A1,
TAS2R8, OR2C1, NCR2, KCNA10, CIBAR1, TBX4, CCR9, ADAM2, ALX3, IL22, CELA2B, DGKI, TMEM223, CTAGE1, NFATC4, RSU1, MSR1, LGALS13, ACVRL1, TRIM49D2, ZNF778, RAP1GAP, SIX6, ZNF835, TRIM46,
GFRA4, KRT3, FBXW10B, PAX4, HRH4, BEST2, GJA8, PLXNB1, NANOS1, SPTBN5, LOC102724652, GALR1, YIPF3, CLEC4M, OPN1MW3, TEX15, CLEC5A, SIGLEC9, CABP5, AGTR2, ZC2HC1A, N4BP3, NEU3, SHCBP1L, ZNF821,
OR1F1, TBCEL, LINC02854, DRD1, SLC2A4, ABCC9, ERN1, EFNB3, ULBP1, SIGLEC6, EMSY, PRAMEF10, INHBA, COL10A1, OSGIN2, TSNAXIP1, ZNF665, TERT, FRMPD4, MTMR10, LINC02210-CRHR1, GCNT4, CAPN11, GABRQ, IFNA10,
SPAM1, PRKG1, ERBB4, RAB40A, AVPR1B, SLC25A30, GP6, EXOC6B, SLC10A1, DNAAF3, ACVR2B, EMC10, KISS1, KIR3DL3, CHST5, IFNA5, CHRNG, VTCN1, RNF122, OR1A2, H2BC17, ARMCX4, MAPK8, SCN3A, PITX3,
CAMK1D, DBF4B, BMP15, CD200R1, NTN3, GJA9, RPE65, NEB, SETD6, PAFAH2, FAABTP, OPN1SW, FUT1, GRM5, RBM41, KMT2D, MYOZ3, NEUROD4, TANC2, RUSC2, ZNF225, GIPR, TEX13A, KCTD20, PROZ,
LOC102725023, HTR1A, IL25, ZNF257, CRX, KRT36, APBB2, FGF16, TAAR5, SSTR4, CNTNAP3B, ANXA9, MKRN3, PTGDR2, CSPP1, CCDC177, FGF5, KLK1, FRY, LMX1B, GID4, GUCA1B, CRMP1, SULF1, SPATA7,
SORCS3, NR1I3, H2BC21, CACNG2, AEBP1, PRAMEF13, ZNF549, COQ8B, SHOX, SLC19A3, ADAMTS13, LHX3, FOXH1, ADAMTS7, NDOR1, HRH3, ZNF606, LRRC32, PCDHGA8, MS4A2, ICAM5, B3GALT1, PSG11, OBSCN, NR5A1,
ZNF350, ATG10, THY1, SRY, KHDRBS2, SLC6A5, CACNA1F, FAAP24, KRTAP2-3, TCEANC2, AFF2, TLL2, AOC2, SARM1, COL5A3, RSPH6A, NOX3, MOGAT3, ZNF407, VRTN, SLC24A4, SLC26A1, FILIP1L, LRRC36, WNT3,
PREX2, FN3K, EFR3B, CBFA2T3, BTG4, OR7C1, KCNAB3, FOXE3, NSUN7, VWA7, IFT22, NR2E3, MYBPH, CEP41, GDAP1, VIPR1, EGF, SAMD4B, ZNF507, LPXN, FMNL3, RNF17, IFNA7, CRYGA, GUCY2F,
DRD5, ADAMTS12, ZNF440, DDX25, PDE6A, GRK4, LNPEP, MYH15, LATS1, ANKRD44, BICDL1, BCO1, MTNR1B, GPR32, SALL2, SPINT4, ZBTB44, TNR, CALHM2, S1PR2, FSCN2, REC8, MYCL, PKD1, PEDS1,
KCNJ10, IAPP, OR7A17, LIM2, CETN1, CD101, KRT37, OMD, PCDHGA9, ADAM20, PCDHB1, USB1, GNGT2, COL8A2, TTPA, CCT8L2, GJB4, AP4E1, NHLH2, SGCD, ZNF471, PRDM14, WNT7A, CDH11, PTPRU,
AGER, KCNK10, GFOD2, PRKCG, TTC21B, OR2B2, NAGLU, ATP1B4, RAB43, ANKS1B, DFFB, PSME3IP1, RHCE, KLF13, ZPBP, SLC5A2, KRT35, GPR161, TBX5, USH2A, IFNA16, KRTAP1-3, ZSCAN2, KIR2DS4, BARX1,
NEU2, USP27X, MAMLD1, KLHL1, C3AR1, OR7A5, CHRM2, B3GALT5, TBC1D22B, KIR3DL1, LRRTM2, ARID5B, IKBKB, CORO1A, AANAT, ANKH, NKX6-1, GPR68, SOX2, TRMT61A, SMIM41, GRIK4, CPLX3, FGF22, TLL1,
HSPB3, USP29, RAVER2, EXD3, ZBTB3, CCDC144A, FKBP6, ACAD10, DRD2, ADCY10, ZNF343, TOM1L2, OPRK1, GABRA3, PDE12, DLX2, SPATA6L, NEURL1, ZNF223, ESM1, HOXA3, CSDC2, OTOR, CEBPE, ZNF749,
H1-2, ROBO3, TPO, GJC2, NEUROG3, NOL4, ACR, AVPR2, NPBWR2, FAM153A, PLSCR2, H2BC11, WFS1, PRDM9, CPLANE1, HTR1D, TACR3, TEP1, HID1, DKK3, OR2J3, EXO5, CXXC4, KCNQ2, HTR3B,
CACNA1E, ZNF586, CARD14, OR2J2, FBLN2, HCN4, ORAI2, TCP11, TMLHE, PYHIN1, NECAB2, PGM5, CCDC82, IRS1, BICD1, TRHDE, FAM135A, EGFL6, PAX1, SLC18A1, KIAA0408, ZNF141, SCN2A, MMP24, H2BC12,
GPLD1, CHPF, NPVF, APBB1IP, TEX12, KREMEN2, MSH4, FBXL18, SNTG2, DCUN1D2, OR10H1, ICAM1, BRWD1, CELF3, SLC4A5, SCN8A, NCR3, SCRN3, HTR1B, CFAP69, GABRD, TRIM45, TPSD1, ZNF613, SLC38A12,
INSM1, MTMR7, ST3GAL2, MXD3, HAO2, GPR132, IL23A, KIF24, PRDM11, MMP17, H4C15, OR2F2, ASGR1, MAGEB3, PRRG3, THBS2, CNTN5, NDST4, CDH9, LGI2, FKRP, FFAR3, TAS2R9, PLA2R1, SLC34A1,
SYNDIG1, PCDH11X, GTPBP10, UNC5B, BEAN1, KRTAP9-9, GML, SH3BP5, NPHP1, ZNF362, KCNB1, APOE, MXRA5, ZNF345, FRAS1, SIGLEC8, TAS2R10, SPATA17, POU6F2, MYO3A, IFT54, CHRNB4, TUB, TUT1, RFPL3,
ZNF671, GJA3, PRLH, TACR2, INSRR, KIF13A, KCNA4, NPRL2, TNN, KITLG, PDE6H, ACOT11, SLC4A8, CNKSR2, ATRNL1, UNC93A, GRID2, HLX, KIAA1549L, ZNF74, ZP2, GCGR, TRPV5, IL9R, IL13,
PLA2G2E, NAXE, FAM246A, DOC2B, LIN7B, LRRN2, EDA, MAP4K2, OR10H2, CCR3, GLRA1, TRAM2, EFNA2, ADAM18, FBP1, RLBP1, DCC, MIMS2, BRSK2, KCND1, CUZD1, SLC9A3, PACC1, BMP10, BMP7,
OR5I1, NEUROD2, CILP, SPICE1, ZNF155, PTPRD, PTGIS, ST8SIA5, ZIC3, LPA, NOX1, GRM8, AGL, HMHB1, HAAO, VPS13B, GPATCH2L, MLNR, NRDE2, PLXNA3, KCNB2, ATF7, TEF, HHLA1, OCM2,
TNP2, TEX14, ADAM29, STX2, STMN3, H2AP, HSD17B6, GPR75, ZNF500, COL19A1, PPEF1, IFFO1, CNKSR3, MCHR1, SPON1, DPF1, PBOV1, FOS, THPO, IL5RA, ZNF287, NALF1, CLDN17, CMKLR1, CASR,
UBE2L6, ZNF711, MUC3B, CCL2, NCF2, TRIP11, TMEM74B, DDX4, IFNA2, SLC6A7, FASLG, TBX1, UGT2B10, PKIA, TBX6, RECK, CACNG4, HTR4, ZNF331, MAPK10, DOP1B, LPAR4, LOC124903372, SYN3, TNFRSF10D,
FEZF2, ENPP1, STXBP5L, GSTA3, H2BC6, GABRA4, MMP16, ELAC1, FBXO24, DAGLA, CCDC9, ASIC4, SERPINI2, H2BC3, ATP8B3, NR6A1, ZCWPW1, PDE6B, JHY, OR2S2, FUT9, SLC12A3, ELOA2, MTNR1A, NLRP4,
CORT, CRHR2, PTCD2, ZC4H2, NCR1, PON1, KCNV2, CREB1, CPNE2, NOX4, MS4A12, IL10RB, NOVA2, CACNA1C, SLC27A6, GNG13, CCN5, SOX17, MILR1, BUB1B, IMPG1, LOC122539214, OR52A1, OR7A10, PDYN,
ENDOU, CA7, DOT1L, HUNK, PLA2G2F, GRAPL, E4F1, SP4, MAGIX, GPC1, HSF4, GNRHR, SCN1A, TSHB, TSHZ2, LAIR1, PLGLB2, QPCTL, RUNX1T1, SCAI, RAB3B, TENT4A, MC2R, OR51E2, ARHGAP44

Decreased expression (1000):
PSMG1, MTHFD2, BAG3, UQCR10, CDC20, TIMM9, UBE2C, LBR, FABP5, ACOT9, SLC25A46, CDC25B, KRT14, CDK7, ABCF3, CCNB2, SACM1L, DDIT4, TXLNA, PCNA, DCK, GLOD4, STUB1, LDHB, EZH2,
KIF20A, MYC, SUV39H1, C1QBP, CLTC, CD81, BCL7B, CCNA2, PUF60, RNPS1, POLE2, KIF14, SLC35F2, TBP, POLR2I, CDK4, MRPS2, STMN1, YTHDF2, SDHB, ASCC3, ARFIP2, FASTKD5, TCERG1, AKT1,
RSAD1, UBE3C, AKR7A2, SLIRP, B4GAT1, RAI1, CASC3, JPT1, HOXA5, GALE, MRPL12, MSMO1, HDAC2, TUBB6, C2CD5, DNM1L, EBNA1BP2, PPP1R8, HMG20B, LPGAT1, BLCAP, NPR2, ANXA7, PIR, CDK1,
PRPS2, CRTAP, MPZL1, G3BP1, RBM14-RBM4, STAMBP, APOO, XPO1, DDX42, TOP2A, SEMA4D, GDF15, NUP43, CSK, FDFT1, PARP1, CTR9, MT2A, BMS1, LSM2, AMDHD2, ETFB, PPIE, NUP85, RPN1,
SPPL2A, ZDHHC6, FKBP3, CNOT7, MAP3K4, HSPA8, CAPNS1, HSD17B10, RPL36, PLK1, NIT2, TSNAX, SKIC8, EPRS1, AFG3L2, TSPAN14, TMEM11, DLGAP5, PRDX4, MRPS7, TRIM28, NDC1, EXOSC8, CCT6A, TFB2M,
UQCRQ, CHSY1, NIPSNAP2, NPC2, NAP1L4, PPP2R2A, FBL, UBP1, SNUPN, ZNHIT3, ANXA2, POLA1, CD320, HOXA10, SERPINB6, PARP2, ECD, IARS2, TOP2B, CCT5, TUFM, MED28, SUPT16H, HAUS4, NHP2,
KIF2C, CKS1B, SLC22A5, LDHD, PCBD1, UBE2S, CDKN3, CKAP5, SUMF2, PFN1, GADD45GIP1, UBE2M, TIMM13, GTPBP8, TOM1L1, IBTK, SYPL1, ETNK1, MRPL17, RNF220, EMC6, IPO7, JADE1, NNT, YARS2,
RPL36AL, POLR1A, MAK16, BUD23, RPA3, TRAPPC3, CCT4, UAP1, ZNF593, H2AZ1, TFB1M, MCUR1, TTC19, ILK, ITGB3BP, XPO6, SPDL1, TACC3, SEC61A1, FHL2, CNDP2, POLR2F, CREG1, SACS, KAT7,
INTS13, ALG6, RPS27L, ANP32E, CDCA4, SKIC2, MRPS16, MRPS30, RCC1L, RPS6KA1, SNRPE, IMPA1, CPNE3, ANP32B, DUS1L, RPP38, NUP54, MAD2L1, PSMB8, NOLC1, NUP205, HINT1, RTRAF, CCT7, RUVBL1,
LSM7, LYPLA1, MRPS27, WTAP, MRFAP1L1, PHGDH, RACGAP1, CHPT1, IARS1, PPP2R3C, GRSF1, RBBP4, STOM, COA3, PAFAH1B3, RBBP7, KCTD9, MSN, MCM3, DNAJB1, RPS27A, BLVRA, PRPF4, RNASE7, CNIH1,
HARS1, CCDC59, CHMP7, CHEK2, NME4, PPA2, TPX2, BST2, SNRPF, MTX1, PHB1, SHOC2, DBF4, ERH, PSMA3, IDI1, RAN, IDH3A, LANCL2, SREK1, EIF6, VPS4A, PRC1, RFK, SRPRB,
SAV1, SNRPA, SNRNP40, ARL6IP1, ZNF106, SPG21, NXT1, TSPYL1, SEH1L, WDR12, MICU2, TRPC4AP, DCTN3, MED21, MRPL58, DEPDC1, IMPDH2, CLTA, HMGXB4, DYNLRB1, MRPS33, SELL, RNMT, ZNF672, CST3,
COMMD3-BMI1, TTK, HOXA10-HOXA9, SNRPG, RPRD2, SRSF9, RCN1, SNRPD2, ARPC1A, HAX1, ARFGAP2, ADSL, ZBTB35, SAMM50, COASY, PRPF39, DENR, TMEM147, HEATR1, SCAF8, TIPIN, SCAND1, CD151, TERF2IP, BOLA2B,
VRK1, PPIH, CCT3, NDUFB1, ARPC5L, ZNF146, RALY, NOL11, CTPS1, GTF2A2, TGFBR2, ABCE1, SIGMAR1, LDLRAP1, PFKP, NDUFB11, GSTP1, MID1IP1, PRDX5, MRPS35, PES1, NDUFA3, STOML2, WDR43, ATMIN,
PGM1, CDK2AP1, ICAM3, FN3KRP, HDAC1, XPOT, SRSF2, OLA1, POLR3K, SNRNP25, PEBP1, ATP5IF1, SEC23A, ITK, AKR1B1, NPM3, GTF2E2, HMGCS1, RYK, UROS, MTMR6, OXSM, PRMT5, RXYLT1, PMF1-BGLAP,
ARMCX6, TMED3, PIK3R4, MELK, STXBP1, ATP5MC1, PTGES, PDCD5, ACLY, ENDOG, ELOVL6, SLC22A3, CKS2, NFKBIA, NCBP2, CMPK1, CSTF3, MAP3K6, LSM8, RUVBL2, TMEM38B, CSE1L, BLMH, TAC4, KDM5D,
POLR2G, SNRPB, NDUFC1, CDC123, KRT10, MRPL23, CASP7, FAM216A, PNKP, PCDHB16, GGNBP2, SF3A1, EIF4E, EIF3B, RBM10, NPM1, PHC2, YARS1, CLNS1A, TRIP6, HNRNPA2B1, SNX11, POTEF, LSM4, COX7A2,
TRIP13, GMDS, RPS27, LOC124908558, ARPP19, NOL8, SREBF1, ATP5PD, DDX5, GRPEL1, VAPA, COPB1, TUBA1B, UBR7, SNRPB2, PROCR, TMSB4X, TSPO, CENPN, ARHGAP19, CDC42SE1, MZT2B, TRMT5, IFITM2, BIRC5,
SSBP1, PSMD8, SLC27A2, CD58, IMPA2, NELFB, DCPS, GTF2H5, SERPINE2, HSD17B12, POLR3D, COX5A, ACTG1, SRSF3, PFDN2, PBK, CBX3, PIGH, PARP4, MRPS15, YRDC, OGFRL1, KPNA2, ATOX1, RPS4Y1,
S100A6, UBB, SAC3D1, COQ2, PYROXD1, UTP3, MRPL3, POLR2H, RRM1, DHRS11, CTSG, TSKU, INSIG1, SOAT1, PTGES3, RWDD1, JARID2, CRLF3, NAT10, PMPCA, RPL41, LYRM4, KEAP1, GMFB, UCK2,
RANGRF, MAT2A, ANKRD27, PPP1CC, TP53RK, ARL6IP5, RPL32, TMEM126B, LASP1, ASF1B, NDUFA1, PSMA4, GCSH, DYNC1H1, PLIN3, SKP1, HSPD1, SDR39U1, CHCHD2, ODAM, MIA, HMMR, KBTBD11, KIAA0232, CENPX,
CTSW, DAZAP1, LTF, TBCB, NME2, RPP30, EMC8, TECR, TOR1AIP1, TSPAN3, HOXB7, PSMB3, BUB3, AGPAT5, ADI1, LOC128966597, CRYL1, PRMT1, NPLOC4, CHUK, THOC7, INTS12, RPS13, MCRS1, SSR1,
NME1, PRNP, TMEM33, KDM1A, RPS15A, RPL13A, U2SURP, SNAPC1, INPP4B, CEBPA, CMC2, ZBTB24, RPL23A, R3HCC1, TEFM, YY1AP1, PTCD3, DNAJC9, INPP1, EIF1AY, BTBD3, GYG1, SUB1, RIOX1, RPL35,
NEDD8, RPL21, RPS2, RPS6, LOC107986346, GPN1, MAPK6, PPP1CA, MRPL46, PSMB4, UBAP1, YWHAB, ERAL1, PSMB1, TM2D3, ACTR6, FSTL3, ARL6IP4, VTA1, LSM3, LRRC59, DDX54, ATP5MJ, SMARCD2, RPS12,
ALDH9A1, ECHS1, PLAC8, USP8, RPLP0, ARF5, RPS3A, RPS18, CACYBP, KANSL2, EFHD2, GNPDA1, APPL1, TMCO1, ATP1A4, ARL10, MKRN2, SMC4, HACD2, SSNA1, CSNK1G3, NUDC, RNF4, SAE1, TOMM22,
MRPS17, HSPE1, SLC25A11, GYS1, PALS1, PSMB7, CCL21, MTIF2, RPP25, SLC41A3, GET3, PCBP4, TNFRSF10B, MARCHF7, NDUFA8, JTB, ENOPH1, EAPP, LYSET, TOR1AIP2, PPP6C, AAR2, TRAPPC4, PTDSS1, TDP1,
NPY, WSB2, CENPS-CORT, NOC3L, EEF1A1, COX7C, NMI, OTUD3, NCOA6, PSMB6, DDX39A, WDR83OS, SNU13, COX7B, OXLD1, USP1, COX6B1, GTPBP6, DCXR, ZDHHC24, GOLPH3, EIF4B, ANKRD17, LBHD1, THYN1,
TUBA1C, NFU1, GPBP1L1, NLRP2B, RPL30, NCOA4, TMX1, USP33, EPS8, TSC22D4, WDR82, TBCA, ADAR, NARS1, HMGB3, POMP, QDPR, SPTLC1, CAPN7, CDC23, MGST2, UTP11, POP5, DERA, TOMM20,
LSM5, MRPL9, FTL, GLB1, BDH1, BUD31, DTD1, EIF4EBP1, SELENOW, HNRNPUL1, ISCA1, RPL7, SCML1, CCNC, UBA2, RPS23, CENPA, IGFBP6, RFC2, RPS15, ADO, HMGB1, TSC22D1, KRT17, TIMM10B,
ATP6V1G1, LOC128031832, DSG2, DTYMK, PITPNB, ECI2, VDAC1, PRKAG1, ABHD10, CAPZA2, PITRM1, RPS8, TSLIG3A, PCCB, FAM222B, PTBP1, MRPL42, EXOSC9, SEC23IP, MED4, CCL19, GGH, NOP16, COX17, PSMD12,
VPS26A, GGCT, JMJD6, MPHOSPH10, MED24, SRRD, ASDURF, RPL18A, COMMD3, BCL11B, RTCB, SRMS, CARM1, DBR1, PDSS1, LGALS3BP, SERPINB3, TMEM267, C1GALT1, DPM3, EMID1, HOXC6, HACD3, RPS10, ZWILCH,
MIS12, TBC1D4, PTOV1, ALG5, SAR1B, PRMT3, POLE3, PCM1, CUEDC2, ASNS, PIK3C2A, TOMM34, BECN1, TXNDC9, RPL19, RHEB, ATG3, CBR3, RBM23, COQ3, ANAPC5, NAE1, B2M, SEC16A, TRIM37,
PSMD10, RPL27A, NUCKS1, ZBTB11, XYLT2, S100B, ADNP, UTP18, SLC25A13, RPS4X, AKAP10, USP7, UBE2E1, RPS6KA3, DROSHA, ALDH1A3, DDX46, PJA2, EDF1, PRDX1, MAGEA1, CHCHD3, ELAVL1, NSMAF, PRKAA1,
PUM2, TMOD3, NXT2, UQCRH, PRKDC, UXT, CEP55, PSMD3, S100A2, CNOT9, CETN3, HLTF, RPS17, TMEM185B, BAHCC1, FLOT2, DHX15, TMEM248, WDR3, SET, CNOT8, RANBP6, MUL1, NIPSNAP1, SDAD1,
SPAG5, MKLN1, UBC, HSPA4L, ADH5, GTF3A, DDX3Y, PSMC6, RPL7A, WASF2, RPL39L, DUSP4, KANSL1, CBX1, FSTL1, PFAS, CHAF1B, RPLP1, BTN3A2, TRIAP1, SLC19A2, FASTKD3, RPS29, PCMT1, SF3B5,
ADGRG2, SLC3A2, SLC25A36, HNRNPH2, PTPN12, PRKAR1A, TRIM68, TXNRD1, NEK7, SNX5, SIRAL2, POLA2, PTMA, MDH1, MCTS1, VPS4B, RAB4A, KCTD5, ANAPC1, NSA2, AKAP8, DEXI, G6PC3, TRMT112, PLS1,
GRWD1, PDCD2, WDR1, INTS3, PTTG1, GIPC1, FRG1, TIMM23, LRPPRC, TM2D1, PTS, RPL11, S100A3, DDB2, NDUFB6, TMEM109, DKK1, DPF2, BICD2, SCYL3, PSMG2, IGF2BP2, ARID4B, SNX6, RPAP3,
TARS1, GPX4, AHCTF1, ADNP2, UQCC1, DHX29, UTP20, RPS19, KDSR, DNMT3B, SLC9B2, POLR2M, RDH11, ACSL3, UBA3, CHD1, NUP98, RPL12, SLK, PON2, MAP7D1, NACC2, UQCRFS1, SNX17, GOLT1B,
RBM28, DKC1, CDCA3, MAP2K3, PSME1, RPL27, HNRNPR, PUM1, DEAF1, TRIOBP, MATR3, NECAB3, LRIG1, RSRC1, PPIP5K2, MAGED1, YTHDF3, HNRNPM, CCNG1, CCR7, EPHA2, ATP13A2, PEF1, RMI1, RPL39,
ATP1B1, COMMD1, CAMLG, ARPC5, MLEC, DNAJC2, MYBPC1, RPN2, FXR2, HDDC2, TRIM16, PDLIM4, BIRC2, SIAH2, DPH2, KIAA0586, ZDHHC18, SOD1, METTL18, RBMX, CUTC, AP2M1, MOAP1, LAMC1, BRD3
